# Oxaliplatin_CHP-212

Organism: Homo sapiens
Source: Harmonizome dataset Tahoe Therapeutics Tahoe 100M Perturbation Atlas
Set type: drug perturbation
Association: gene-drug perturbation associations by differential expression of gene following drug perturbation
Measurement: gene expression by RNA-seq

Oxaliplatin perturbation in CHP-212 cell line (Tahoe Therapeutics)

Increased expression (100):
VCL, EXT1, TLE4, FMN1, MYH9, RNF213, TRIO, ACTG1, THSD4, LSAMP, EEF2, TPM1, ZSWIM6, SLIT2, DST, PRKCA, PDE4D, RIGI, NPAS2, PDE3A, LPP, ATXN1, PRKAR1A, SRRM2, HOMER1,
ACTN1, HNRNPA2B1, TPST1, HIVEP2, TENM4, RPL23, PLPP1, PTPRE, HSPA8, EGR1, PDE10A, PDLIM5, NFAT5, TRIB2, NUMA1, ANTXR1, MRTFA, APP, BCAS3, PTPRK, SIK2, GREM2, BPTF, EIF1, MSI2,
LPIN1, HSP90AB1, INTS6, STK38L, ITPRID2, DYNC1H1, LOC112694756, FERMT2, CENPF, SMAD3, SEPTIN9, NALF1, FHL2, SYT1, NONO, SPTBN1, DGKH, TEAD1, RET, IGF1R, HNRNPA1, RPL19, B2M, ACTN4, TCF7L2,
TPT1, LUC7L3, MYO1E, MX2, CTNND1, LRBA, BICD1, IRS1, PSD3, AUTS2, NR4A3, GLCCI1, ZMIZ1, MACF1, RPL7A, AHNAK, PRRC2C, HNRNPH1, FAM107B, THBS1, RPS27, NCOR2, ENAH, RPL35A, WDR1

Decreased expression (100):
IGF2, GAPDH, DDX1, GULP1, GPC5, HSPA5, COL1A1, COL3A1, NAMPT, SEC31A, FNDC3B, MBD5, MEF2A, NPEPPS, TAF1D, SCD, DSCAM, KMT2E, RBPJ, PCNX1, AKT3, WDR45B, AUH, GOLGA4, COPA,
ZNF292, PTMA, OGA, PPM1D, WDR43, DTNA, PNISR, HMGA1, PNRC1, ERRFI1, ZCCHC7, RTN4, IRF2BP2, STXBP5, ANKHD1, MATR3, USP9Y, ZFR, BIRC6, TCERG1, AKAP12, ACBD3, SEC24D, SKIC3, TANC1,
ARF4, SEC63, MXI1, PIK3C2A, FUBP3, ANKRD12, AP3B1, RHOBTB3, SETD5, SREBF2, CCND1, RAI14, MON2, GPCPD1, SLMAP, ACACA, LRP1B, USP34, LCORL, LMAN1, DHX36, SOS1, DDX56, ZNF207, HMGCS1,
DPH6, ELF2, GNAS, KIAA1958, NUCKS1, SNAPC3, USP3, EIF2AK3, RNMT, HIF1A, TM9SF3, SEC24B, UBE2E2, ZC3H15, RSF1, RBM26, KDM3A, IGFBP4, SMARCC1, TENT5A, ANK3, MNAT1, TFG, PIBF1, PIK3CA
